Gene set: ASIC2
Species: Homo sapiens
Database: Harmonizome dataset LINCS L1000 CMAP CRISPR Knockout Consensus Signatures
Description: acid sensing (proton gated) ion channel 2. This gene encodes a member of the degenerin/epithelial sodium channel (DEG/ENaC) superfamily. The members of this family are amiloride-sensitive sodium channels that contain intracellular N and C termini, 2 hydrophobic transmembrane regions, and a large extracellular loop, which has many cysteine residues with conserved spacing. The member encoded by this gene may play a role in neurotransmission. In addition, a heteromeric association between this member and acid-sensing (proton-gated) ion channel 3 has been observed to co-assemble into proton-gated channels sensitive to gadolinium. Alternative splicing has been observed at this locus and two variants, encoding distinct isoforms, have been identified. [provided by RefSeq, Feb 2012] (NCBI Entrez Gene Database, 40)
Link: https://ncbi.nlm.nih.gov/gene/40
Set type: gene perturbation
Association: gene-gene associations by differential expression of gene A following perturbation of gene B
Measurement: gene expression by L1000 assay

Increased expression (250):
IGFBP5, GLUL, TIMP3, HMGCS1, CADM1, COPS7A, SPARC, RFC5, ADO, ANO1, IL17RB, HK1, CCL4, ABAT, SIRT3, BGN, F13A1, COQ8A, SOBP, SYNGR3, PGAM1, TMEM204, AUTS2, PDZK1, SPRR3,
SELENOP, CACNA1D, HMBOX1, ISLR, NBPF10, PTN, SPRR1B, CALCA, H1-0, FRY, FMOD, RAPGEF5, ALDH1A2, NPC1, NCAM1, RBPJ, FGB, CCL18, FXYD6, COL9A3, CD99, ACTA2, MGP, KRT6A, MYO5C,
PTCH1, CYP2E1, PBX3, GBA1LP, GATM, PEBP1, CDK5RAP3, NTRK2, A2M, ADAMTS5, F3, FGG, LAMC2, RPS6KA2, PAH, KAZN, KIF14, CDC25B, NPIPA1, RCBTB1, CREB3L2, TKTL1, IGFBP2, HSP90B1, EMC2,
WDTC1, ALDH1A3, TCAF1, CHTOP, SNX10, HIP1R, PAN2, SERPINC1, CP, KRT17, HMG20B, FGF13, ADCY3, PTPRD, CSRP3, FGFR3, EGR2, CLDN10, SQLE, TNS1, TRIB3, SERINC5, INSR, PIPOX, COL6A1,
UBR5, PCSK5, CDO1, ANXA6, UGT2B4, ITM2C, PCDH9, ASAP1, ALB, CERS2, NPIPB3, PURA, GSTT1, HPR, PLCB1, XPO7, MAD1L1, QKI, NCAPD3, HSP90AA1, NKX2-2, CD81, ZCCHC14, GOLGA8A, HNRNPA3,
STC2, THY1, PLCL1, AHCYL1, PSPC1, SPARCL1, SCRG1, EIF4G1, AQP1, LEF1, SERPINA1, ARPP19, COG7, PRKDC, TFF3, WASF2, RRM2, SIM2, TMCC1, TUBB2A, NASP, SNX1, WASHC4, SLC19A2, ATRX,
NFATC3, TMEM100, BCL6, HYOU1, UBE4A, SMARCA1, PAFAH1B1, KMO, RASSF2, CAV2, RGCC, GPM6B, LONP2, PENK, CDK6, RADX, NR2F2, PRPF8, ACD, PKD1P1, KMT2A, MSX1, NCALD, IDH2, TMPRSS11E,
OLFML2B, EIF1AY, ACOT7, SH3BP4, TERF1, TAOK3, CSAD, CYTH1, PLXNA1, NFIB, F9, STON1, MAN1A1, RBM6, PEX5, PDGFRB, SMARCC2, GOLGA8H, NAP1L3, ETNPPL, CPT1A, WSB1, COPA, RNFT2, VPS72,
SORL1, LPCAT1, RPS6KA1, TIMM17B, TRPS1, ALDH9A1, RDX, TMEM176B, DMXL1, SGPL1, MCM3, CTDSPL, AEBP1, MEG3, ALDH8A1, C1R, IL1RN, CCNB1, ACAA1, CSF1R, HP, SIDT2, MLF2, KRT13, SLC35E2B,
CPSF1, ADAR, MYLK, LDB2, NIPBL, USP4, VAMP1, HNRNPA2B1, ADIPOR2, CYP2C9, THAP9-AS1, COL14A1, ATP5F1B, ATAD2, DUSP7, COL3A1, HOXC4, SF3B2, TMBIM6, MAFB, SEPTIN2, NCOA1, C9, MAGI1, STK39

Decreased expression (250):
MBOAT7, AMIGO2, CA12, LGALS13, CD36, CXCL13, HSPB1, TMEM158, GNG11, PRKAR2B, CXCL14, PLAAT4, SCGB2A1, LXN, MAP7, CYP4B1, RPS27L, HPGD, SNCA, HPGDS, LSM5, JCHAIN, PRG2, TFPI2, FTH1,
GJA1, TMEM14B, SPINK2, NNMT, LY96, SRGN, MALL, MVP, LAPTM4B, TNNT1, BST2, CD69, C3, PTP4A1, APOC1, NDUFB1, HTRA1, MYOF, EHF, MIR22HG, RXYLT1, IFI6, CPA3, AK1, F2RL1,
CASP7, CD52, SLC26A2, RGS4, CD55, GADD45A, LST1, CKS2, SLC26A3, GALC, MS4A12, SAMSN1, LCN2, WFDC2, BEX4, PEG10, CD48, CPM, TMEM126B, H2BC5, TIMM22, P2RX5, MUC2, SERPINE2, IFI44,
ESR1, IL18, TMEM164, DEPTOR, IFIT1, ADM, CTSD, CD44, CXCL9, ADIPOQ, CCL19, ZDHHC6, ADAMDEC1, RSAD2, YPEL5, ALOX5AP, NRIP3, S100A12, LYL1, LGALS3BP, LDOC1, UXT, FOLR1, CITED2, TNFRSF12A,
PCLAF, LTF, CD59, HDAC9, BTG3, MDK, SGK1, MCTP1, ITGAE, SPINK4, EVI2A, RCAN1, ACSL5, MLLT3, HERPUD1, PITX3, CXADR, MINPP1, LGALS2, GPNMB, OGFRL1, IFIT3, NFE2, CGA, RPS17,
BDNF, KRT10, CAPG, RAB32, ZG16, NETO2, HLA-DQA1, YME1L1, AHNAK2, RNASE6, APOBEC3A, CAPZA2, PLIN2, NDUFB5, CD3D, CNIH4, CYBB, IDO1, TXNDC9, OAS1, MB, TP53I3, LCP1, CD27, CLEC2B,
LTB, MBL2, MYL4, CXCL11, NFU1, TFRC, STXBP2, RBX1, HERC5, FOS, PPP1R15A, PIGR, COXFA4, ZBTB38, AXL, PLAAT3, NAV2, TGFB1, FST, NXPE4, RAB5IF, IL7R, TXN, MRPL33, NXT1,
ANXA1, UBE2M, CEBPA, ATP5MJ, ACOT13, TPD52L1, SMPDL3A, DUSP1, SLC25A24, EMX2, MEOX2, E2F2, PHYH, ITGA2B, NPC2, GPSM3, SCO2, SNRPG, GUCA2A, CHMP5, MLPH, GTPBP8, PFDN4, MEN1, AIF1,
NDUFAB1, CRYM, SRPX, DHRS9, NVL, RGS1, MSRB2, KLF1, FCER1A, MICAL2, PLN, KRT20, PYCARD, HSPB8, HDDC2, SLIRP, TSEN34, SEL1L3, CSF2RB, IFI44L, FJX1, CA4, CEMIP, NDUFA3, SSBP2,
MYLIP, CD177, EAF2, SCAND1, ACOT9, CLC, COA3, THBS1, TBC1D9, MEP1A, PDHX, TPRKB, MOAP1, C3orf52, DSC1, HOXD1, CKAP4, CLIC5, RRS1, LSM1, SELL, MMP1, LYN, BTK, DDX60
